# CPC003 PC3 24H-nnc 26-9100-10.0

Organism: Homo sapiens
Source: Enrichr library LINCS L1000 Chem Pert
Set type: genes differentially expressed after treatment with a drug or compound
Resource: https://clue.io/

Up-regulated or higher (19):
- ESR1 (estrogen receptor 1)
- BTF3P11 (basic transcription factor 3 pseudogene 11)
- CDH3 (cadherin 3)
- POLR3G (RNA polymerase III subunit G)
- RAD50 (RAD50 double strand break repair protein)
- AHNAK (AHNAK nucleoprotein)
- PTK2B (protein tyrosine kinase 2 beta)
- TANC2 (tetratricopeptide repeat, ankyrin repeat and coiled-coil containing 2)
- CEP72 (centrosomal protein 72)
- BBS4 (Bardet-Biedl syndrome 4)
- DNAI2 (dynein axonemal intermediate chain 2)
- ADH5 (alcohol dehydrogenase 5 (class III), chi polypeptide)
- LILRB3 (leukocyte immunoglobulin like receptor B3)
- CTRB2 (chymotrypsinogen B2)
- DSG2 (desmoglein 2)
- DBH (dopamine beta-hydroxylase)
- IGHM (immunoglobulin heavy constant mu)
- PHKB (phosphorylase kinase regulatory subunit beta)
- TALDO1 (transaldolase 1)

Down-regulated or lower (9):
- ASMT (acetylserotonin O-methyltransferase)
- ATP6V0A1 (ATPase H+ transporting V0 subunit a1)
- CACNB1 (calcium voltage-gated channel auxiliary subunit beta 1)
- CBFA2T2 (CBFA2/RUNX1 partner transcriptional co-repressor 2)
- GABBR1 (gamma-aminobutyric acid type B receptor subunit 1)
- GINS2 (GINS complex subunit 2)
- SPAG7 (sperm associated antigen 7)
- TOP2A (DNA topoisomerase II alpha)
- ZSCAN2 (zinc finger and SCAN domain containing 2)
